Set: GSK3A knockdown 96h A549
Species: Homo sapiens
Database: Enrichr library L1000 Kinase and GPCR Perturbations
Set type: genes differentially expressed after knockdown, knockout, mutation or overexpression of the named gene
Resource: https://clue.io/

Up-regulated or higher (300):
AAK1, ABO, ACBD4, ACHE, ACIN1, ADGRB1, AGAP2, AKAP13, ALPI, AMBRA1, AMN, AP1AR, ARHGEF1, ATF3, ATF7, BAIAP2, BCL2, BMP3, BOK, BTNL3, BTNL8, C22orf31, CACNA1G, CCDC57, CCL24,
CCT8, CCT8L2, CDK13, CDK5R1, CDK5R2, CDKN2A-AS1, CEND1, CFAP410, CHERP, CHRM4, CHRNA10, CHRNG, CIC, CNGB1, CNOT4, COLQ, COX10, CPLANE2, CROCC, CSNK1E, CSNK1G1, CT62, CYP2W1, DAB1, DCAKD,
DCHS2, DDX28, DEPDC5, DHX30, DIO2, DKFZP434A062, DLGAP2, DNAJB12, DOHH, DPYSL4, DRD2, DRD4, DTNB, DTX2, DUX1, EGLN2, ERC1, ERC2-IT1, ERF, ESRRA, EVX1, EXD3, FAM182A, FASTKD4, FGD1,
FJX1, FLJ13224, FNDC8, FOXL1, FOXP3, FUT5, GEMIN7, GGTLC2, GLP1R, GML, GNRH2, GOLIM4, GPATCH4, GPR3, GPR35, GPR45, GRAP2, GRK1, GRTP1, GSN-AS1, H1-6, HABP4, HAND2, HCN2, HNF1A,
HNF4A, HOXA11, HOXA6, HOXC13, HOXC8, HS3ST3B1, HTR2C, HTR3B, HYAL4, IBA57, IFNA6, IGH, IHH, INO80D, IRS4, ITPKC, JAK3, KCNA6, KCNAB3, KCND3, KCNJ14, KCNK10, KCNQ1DN, KCNQ4, KCTD17,
KIDINS220, KIF25, KIR3DX1, KLF17P1, KLHL29, KLHL35, KSR1, LFNG, LIM2, LIMK1, LINC01565, LOC100129648, LOC100130741, LOC100131510, LOC100294145, LOC100507284, LOC399904, LOC440792, LOC729164, LPL, LRRC8E, LUZP4, MAFK, MAP3K13, MAST2,
MATN1, MATN4, MBL1P, MEAF6, MED9, MEF2D, MEGF8, MGAT3, MIER2, MKRN3, MLL4, MROH7, MRPS12, MRTFA, MTNR1B, MUS81, MVB12B, MYH14, NAGLU, NECTIN1, NENF, NEU2, NEURL1, NEUROG1, NFKBIB,
NFKBIL1, NHERF4, NLE1, NOL6, NOS2, NPAS1, NPR1, NR1I2, NRP2, NUFIP1, NXN, OR10H1, OR2H1, OR2H2, OR7C2, OR7E19P, OSGIN1, OTOF, OXCT2, P2RX3, PAPPA2, PCCA, PCDHA2, PCDHA5, PDE11A,
PDIA2, PHAF1, PIK3CG, PML, POFUT2, POU3F3, PRMT8, PROP1, PSG1, PSG9, PTCD1, PVT1, PYY2, RAB7A, RAI1, RALYL, RAPSN, RARA, RBMXL2, RGS6, RHO, RPL35A, RPS17, RPS28, RRP9,
S100A5, SCAMP1, SDK2, SEMA4F, SEMA4G, SEMA6A, SERGEF, SH3BP2, SIRPB1, SLC10A2, SLC13A2, SLC13A4, SLC15A1, SLC26A1, SLC67A1-AS, SLC6A2, SMG1, SOCS7, SPAG7, SPHK2, SPTBN4, SRF, ST3GAL2, STIM1, STX11,
STX6, SUPT5H, SYNJ2, SYT12, TAC3, TACR1, TAS2R7, TBCA, TBX4, TCEAL4, TCP10L, TET3, TEX13B, TGM5, THAP3, TIMM23, TMC7, TMEM212, TMEM238L, TMUB2, TNFAIP1, TNPO2, TOB2, TPT1, TRIM15,
TRIM31, TRMT61A, TSPY1, TSR3, TSSC4, TTC38, UBXN1, ULBP1, UNC5C, URGCP, WDR55, ZBTB43, ZBTB7A, ZCCHC14, ZFPL1, ZNF174, ZNF324B, ZNF335, ZNF428, ZNF460, ZNF576, ZNF696, ZNF768, ZNF771, ZNF79

Down-regulated or lower (300):
ABCB8, ACAA2, ADGRB2, ADGRE3, ADGRG1, ADRB1, AGA, AGBL5, AGRP, ALOX12B, AMPD3, ANGEL2, ANGPT4, ANKRD26, ANXA1, AP3S2, AP4S1, APAF1, ARMC8, ATAD5, ATP6V0A2, BCR, BICDL1, BIRC5, BRCA1,
BTBD2, BTN3A1, BTRC, BUB1, C19orf73, CA5A, CATSPERG, CBLB, CCDC33, CCNB1, CDC25B, CDC25C, CDC7, CDK1, CDK11A, CDK2, CDV3, CENPI, CENPO, CENPU, CEP135, CEP162, CEP68, CHAT, CHRNA6,
CLOCK, CNDP2, CNOT6, CNOT9, COL4A3, COLEC10, COQ4, COQ7, CREBL2, CREBZF, CRYBB1, CSRP1, CSTF1, CTPS2, CUTC, CYB5A, CYB5R4, CYLC1, CYP4F8, CYP7B1, DCT, DCTN5, DEAF1, DEFB126, DHFR,
DHRS7, DHX57, DIDO1, DNAJC9, DOC2A, DSE, DTL, DTYMK, DYNC2LI1, EEF1A1, EEF1E1, EIF4EBP2, EMID1, ENDOU, ERCC8, ERO1B, ETAA1, EXO1, EXOSC2, F2RL2, FANCA, FANCI, FANCL, FBXL8, FBXO21,
FBXO40, FBXO5, FER1L4, FGF12, FGF22, FIRRM, FOS, FSHR, GABRA2, GABRR1, GAD2, GFOD3P, GGCX, GLRX3, GON4L, GOSR2, GPX5, GTF2A1, GTPBP3, H1-3, H2BC3, HCG4B, HIF1A, HJURP, HOXD12,
HSPB1, ICE2, ICMT, IDH1, IFT122, IGHG1, IGKV1D-8, IKZF2, IL18RAP, INPP5B, INSL6, ITGAE, ITGB1, KCNA3, KCTD3, KLHDC2, KLRG1, KNTC1, KRT35, KRT36, KRT37, KRTAP5-9, LAMA1, LAMA4, LGALS13,
LHPP, LINC00597, LOC100507619, LOC729799, LPGAT1, MAP7D3, MBD2, MC3R, MED7, MELK, MIR600HG, MRE11, MRNIP, MRPL20, MRPS16, MSH6, MSN, MTERF4, MTG1, MYBBP1A, NADK, NCAPG, NCAPG2, NCKAP1, NDST3,
NDUFA8, NELFE, NIF3L1, NLRP1, NOC2L, NPHP4, NR1H4, NR2C1, NR2F6, NUCLEOLIN, NUDC, NUDT13, NUP155, NUP160, NUP188, NUP85, OGA, OR2B6, ORC3, OVGP1, P2RY4, PABPC1, PAICS, PARP12, PAX9,
PCBD1, PCDHGA9, PCIF1, PCNA, PDE6D, PDK2, PDS5A, PHKA1, PIK3C3, PIK3R4, PIN4, PLD1, PLIN2, PLK4, PLSCR1, POLR1HASP, POP4, POT1, PPP2R5A, PRIM1, PRKAA1, PSAP, PSMB6, PSMC3IP, QTMAN,
RAD51, RAD54B, RANBP17, RFC1, RFC4, RIMS2, RMND5B, RPL17, RPL23A, RPL41, RPL7A, RPLP0, RPN1, RPS10, RPS14, RPS3A, RPS4X, RPS6, RRN3P1, SAXO6, SCAF11, SCCPDH, SEC14L4, SIRT5, SKIC8,
SLC11A1, SLC2A4, SLC7A2, SMARCA5, SNHG20, SNX6, SPACA9, SPAG11B, SRPK1, SRSF10, SSX2IP, SUPT20H, SURF1, TAAR3P, TBC1D13, THOC5, TIMELESS, TIMP1, TKT, TMEM223, TMEM254, TMPO, TOR1A, TP53AIP1, TRAV8-3,
TTC12, TTC27, TXNDC9, TYW2, UBE4B, UCHL5, USP29, USP34, USP39, VIM, VPS39, VPS53, VRK2, WDR19, YARS2, ZCCHC4, ZDHHC4, ZFP2, ZFP64, ZKSCAN3, ZMYM1, ZNF205-AS1, ZNF354A, ZNF835, ZWINT
